Organism: Homo sapiens
Source: Enrichr library Kinase Perturbations from GEO
Set type: genes differentially expressed after knockdown, knockout, mutation or overexpression of the named gene
Resource: http://www.ncbi.nlm.nih.gov/geo/

Up-regulated or higher (300):
AAGAB, ABAT, ACSF2, ACSL4, ACTR3, AIF1, AIP, AKR1C1, ALDH9A1, ALDOC, AMZ2, AP3S1, APEH, AQP9, ARB2A, ARFGEF1, ARHGAP15, ARHGDIB, ARID3A, ATG3, ATOX1, ATP2B1, ATP2B3, ATP5F1B, B2M,
BANK1, BCAT2, BET1, BSG, BTBD1, BTF3, C5orf15, CCL18, CCNG1, CD1B, CD58, CDC16, CDH1, CDK5RAP3, CISD1, CNPY2, COBLL1, COL4A2, COL4A3, COX7A2L, CPM, CPNE1, CRX, CUTA, CYB5B,
DAP, DDB2, DGKD, DIDO1, DIS3, DSE, DYNLRB1, ECH1, ECSIT, EFEMP2, EIF3D, EIF3G, EIF3H, EIF4A2, ELANE, EMC1, EMP3, EPB41L3, ETFB, EXOC1, FAXDC2, FBXO7, FH, FIBP, FKBP15,
FMR1, FRYL, FRZB, FTH1P5, FXYD3, FZD7, GABARAPL2, GAK, GALNT11, GATA3, GCM2, GDI2, GIPC1, GMPR2, GOLGA5, GPKOW, GPR137B, GPX3, GSTK1, H2AX, HCLS1, HLA-B, HLA-C, HLA-DQB1, HLA-F,
HLA-G, HMG20B, HMOX1, HPS1, HSD17B10, HTATIP2, IDH1, IDH3G, IFNGR1, ISCU, ITGB1, ITM2B, KAT5, KCNE1, KDM5D, KIAA0087, KLHL20, KRT1, LAMTOR2, LGALS3, LINC00869, LINC01482, LOC728999, LSM2, LST1,
LYSET, M6PR, MAD1L1, MADD, MAPK4, MDH1, MEAF6, MED27, MED8, MGAT1, MGAT5, MIA3, MLX, MPG, MRPS22, MXRA5, MYG1, MYH9, NACA, NAP1L1, NCBP2, NDUFA8, NDUFB4, NEB, NKX3-2,
NOP53, NPC1, NSA2, OARD1, PAFAH1B1, PAM, PARD3, PARK7, PBX1, PBX2, PBXIP1, PDE8A, PFDN4, PGK1, PI4KA, PID1, PIGC, PIP5K1C, PJA2, PKNOX2, PLD3, PLGLB1, POT1, PPP1CC, PPWD1,
PQBP1, PSAP, PSG2, PSMC1, PSMC5, PSMD13, PTPRN2, PTS, QPRT, RAB1A, RAB33A, RAB7A, RARS1, RERE, RHOA, RMC1, RNF113A, RNF44, RNH1, RPL15, RPL17, RPL19, RPL22, RPL6, RPL8,
RPP21, RPS12, RPS13, RPS15, RPS15A, RPS16, RPS21, RPS27L, RPS3A, RPS6, RPS7, RRAGA, RTF2, RTN4, RTRAF, SAP18, SCN3B, SDCBP, SDR39U1, SEPTIN7, SERF2, SERINC1, SERINC3, SFI1, SH3BGRL,
SH3TC2, SHFL, SIN3B, SIPA1L3, SLC17A5, SLC1A3, SLC25A6, SLC4A4, SMAD3, SNCB, SNRPB2, SNX2, SPAG7, SPTLC1, SPTSSA, SS18, ST3GAL5, STBD1, STK16, STXBP3, SYT17, TAF10, TAF7, TAF7L, TAX1BP3,
TBCB, TBCC, TCL6, TDO2, TEX2, TGM4, TIMM17B, TM9SF4, TMCC1, TMEM131, TMEM135, TMEM87A, TNFRSF4, TOP6BL, TPCN1, TPI1, TPP1, TRAPPC12, TRIM22, TRIM58, TRRAP, TSC22D3, TSNAX, TUFM, TUT4,
TXNL1, UBA7, UBE2D3, UBE4A, UBR4, UFC1, UPK3B, UXS1, VAMP3, VAPA, VAV1, VAV2, VDAC2, VPS13B, VPS26C, VPS33B, WDR82, WNT2B, YBX1, YIPF2, ZFP37, ZHX3, ZNF154, ZNF337, ZNF410

Down-regulated or lower (300):
ABHD17A, ACTG1, ADAM12, ADCK2, ADD3, ADGRB1, AFF1, ALDH2, ALPP, ANP32B, ANP32E, APOBEC3A, AQP7, ARFGAP2, ARHGEF18, ASF1B, ASPM, ATAD2, ATP1B3, ATP8A1, ATR, AURKB, BFAR, BID, BLTP2,
BMP1, BMP2K, BRCA1, BRD2, BUB1, C1QBP, C3orf36, CASP8AP2, CC2D1A, CCDC69, CCNB1, CCND2, CCR1, CD302, CD8B, CDC45, CDC6, CDCA3, CDK1, CDR1, CDYL, CEP57, CHAF1A, CHGA, CHUK,
CKLF, CNNM3, COLGALT1, COPS7A, CREB1, CSF2RB, CSHL1, CSTF2, DAZAP2, DCAF16, DCTPP1, DDX39A, DDX46, DEK, DHX9, DIAPH1, DNAAF5, DNMT1, DNMT3B, DOLPP1, DROSHA, DTL, DTYMK, EBAG9, EFNA4,
EIF1AX, EIF5A, EXO1, EXOSC10, EZR, FAM215A, FANCE, FANCI, FASTKD5, FBN2, FBXL15, FCER1G, FEN1, FGF9, FIRRM, FLJ22184, FUT7, FXR1, G3BP1, GALNT10, GALNT2, GAS6, GIPC2, GJA9, GMCL1,
GNAL, GNAZ, GNB1, GPAA1, GPC5, GREM1, GRPEL1, GTF3C4, GTPBP10, GTPBP3, HINT1, HMGB1, HMGB2, HMGN2, HMGN4, HMGN5, HNRNPAB, HNRNPH1, HNRNPK, HNRNPL, HNRNPR, HOXA4, HPRT1, HSP90AA1, ICMT,
IDE, IDH2, IFRD2, ILF2, IMPA2, INAVA, IRF8, IRX5, ITGB5, KCNJ6, KIF18A, KIF18B, KIF22, KIR3DX1, KRAS, KRR1, LDHA, LEPROTL1, LGALS7, LIN28A, LIN7C, LOC145678, MAFF, MAFK, MAP7D3,
MCAM, MCM10, MCM3, MCM4, MCM5, MCM7, MEF2D, MEIS2, MFAP3L, MNS1, MRE11, MRPL16, MS4A4A, MSH2, MSH6, MSN, MTA1, MTAP, MTHFD1, MYO7B, NAGPA, NCBP3, NCK1, NEIL3, NET1,
NFATC1, NIP7, NIPBL, NPAT, NTRK3, NUP160, NUP62, NXN, NXT2, OIP5, ORC6, OSER1, PAXIP1, PCDHGB6, PCNA, PDC, PEX2, PHF14, PHTF1, PIK3R3, PKMYT1, PKNOX1, PLAC8, POLDIP3, POLE2,
POLQ, PPBP, PPIA, PPIG, PPP1R10, PRIM1, PRPF40A, PRUNE1, PSMA3, PTBP1, PTDSS2, PTGER3, PTMA, PUM2, QDPR, RAB11A, RAD1, RAD21, RAD51, RAN, RBM12, RBM39, REEP4, RFC4, RPA1,
RPS29, S100G, SACS, SAFB, SARAF, SCAMP1, SDHAP1, SELENOT, SEPTIN11, SERPINB13, SFTPD, SLBP, SLC22A8, SLC35F5, SLC5A3, SLC7A10, SMARCC1, SMC2, SMPD3, SNRNP40, SNRPE, SORBS1, SPAG11B, SRSF3, SRSF6,
SSR1, SSRP1, ST3GAL4, STX12, SUMO3, SYK, SYMPK, SYNJ2, TAF5, TBC1D5, TDP1, TEX30, TFAP2A, TFPI, TIMM10, TIPIN, TMED10, TMED5, TMEM97, TNFRSF25, TNPO1, TNPO2, TPX2, TRMT5, TSPAN4,
TSPAN9, TST, TTC3, TTC33, TTF1, TUBB, TUBB3, UBP1, UBR7, UQCRFS1, USP13, USP25, USP33, VCP, WAC, WIPI2, XRCC5, YTHDC1, ZC3H14, ZNF107, ZNF207, ZNF268, ZNF281, ZNF638, ZXDB

Set: SYK_knockdown_190_GSE54065
Study: GSE54065
